Perturb_14246_KO_FOXM1_SRP328179
Homo sapiens, Harmonizome dataset PerturbAtlas Signatures of Differentially Expressed Genes for Gene Perturbations

KO perturbation targeting FOXM1 in OPM2 human myeloma cell line cell line (Study accession: SRP328179) (PerturbAtlas)

Set type: gene perturbation
Association: gene-gene perturbation associations by differential expression of gene A following perturbation of gene B
Measurement: gene expression by RNA-seq

Increased expression (100):
PFKFB3, KMT2A, EPHX1, RCSD1, MCM4, SCARB1, HES6, MYRF, PDIA2, ANKRD27, CD276, HSPH1, CRIM1, BUB1B, CCDC86, COTL1, ABCC1, EPHB2, NBEAL2, MYL1, ZNF692, TFRC, WDR90, RHPN2, ADGRE5,
JAG2, BEST3, TNPO2, MYO18A, LAMA5, ABR, CSK, GOLM1, HSPA8, HIP1R, EDRF1, RAI14, TRIP10, ZNF121, MEGF6, SEPTIN3, ARHGDIB, CD44, SACS, RERG, GSE1, SH3TC1, PODXL, TAGLN2, FKBP4,
ITGAL, INF2, MYADM, KCNN3, CREG1, AFAP1L2, GART, SCML2, ZMIZ1, SYNE3, IGFBP7, ITGB7, TPCN1, NECTIN1, LPCAT1, FHOD1, NACC2, EPB41L2, ADAM15, EEF1A2, ENTR1, PAGE5, LYN, VAV1, ARHGAP21,
IL4R, ANXA4, PUS7, SLC19A1, MED9, MNX1, PRDX2, KAT2A, MAFB, NCS1, DYRK2, ADAM23, MAPK8IP3, CD81, SLC25A53, PPDPF, RAP1GAP2, ENDOD1, TIMP2, SLC7A7, SMG5, NOP56, MGAT5, TFDP1, SUGP2

Decreased expression (100):
RHOH, CUBN, TGFBR2, TJP1, GPLD1, SNAP29, DENND5B, MEI1, PLCH1, CCL3, GSTM1, DNAJB11, TTLL1, MAGED1, DYRK4, HRK, TXNDC15, TP53INP2, STEAP1, ATP1A2, DPYSL2, CFLAR, STX5, TMEM143, COLGALT2,
PLXDC2, WIPF1, FRY, PNPLA8, PYROXD2, TRIOBP, KCND2, SELL, RAB30, PELI1, PIM1, FANCF, ACP2, ARHGAP9, CYTIP, H1-10, FAM167A, SERPINH1, MBNL2, MLH1, CPED1, WSCD1, PIK3C3, CTH, PI4KA,
ITGA8, FBXO40, EMP3, SDF2L1, TROAP, ACVR1, NMRAL1, IL21R, PHF21A, ADNP2, RGS16, ABCB9, SMIM14, NDE1, CPEB3, DDIT3, SMPD1, DKK1, SLC35F1, TUBA1A, DCC, FLRT1, LY9, RHBDD2, GTSE1,
ARHGAP28, HS3ST3B1, DSEL, IL10RA, OTOGL, SHISA3, CRELD2, IGF2BP1, NLRP11, AMPD3, AMPD1, FUT1, NEURL1B, SCPEP1, SULF1, HLTF, FICD, STBD1, CLEC7A, MRPS21, ACAA2, PDCD4, SH2D3C, NSG2, GALC
